Organism: Homo sapiens
Source: Enrichr library LINCS L1000 Chem Pert
Set type: genes differentially expressed after treatment with a drug or compound
Resource: https://clue.io/

Up-regulated or higher (27):
ERG, KRT16, HHLA1, HSPH1, ADAM11, EXOG, DYNC1LI1, ABCC6, POLD4, WASHC3, SMC1A, NOX4, EDA, ADCY2, PTK2B, CDHR1, OLFML2B, ERLIN1, COPZ2, FGFR2, DDX18, CASP6, GRID2, ATP6V1E1, ATP9B,
MELK, ABCA1

Down-regulated or lower (31):
- CRYZ (crystallin zeta)
- ACSF2 (acyl-CoA synthetase family member 2)
- HOOK1 (hook microtubule tethering protein 1)
- ARSD (arylsulfatase D)
- KNG1 (kininogen 1)
- ALPL (alkaline phosphatase, biomineralization associated)
- B4GALT4 (beta-1,4-galactosyltransferase 4)
- CD320 (CD320 molecule)
- BICD2 (BICD cargo adaptor 2)
- EPRS1 (glutamyl-prolyl-tRNA synthetase 1)
- GATA2 (GATA binding protein 2)
- KIFBP (kinesin family binding protein)
- SHC1 (SHC adaptor protein 1)
- BAHCC1 (BAH domain and coiled-coil containing 1)
- NUP133 (nucleoporin 133)
- CLEC1B (C-type lectin domain family 1 member B)
- ALDOA (aldolase, fructose-bisphosphate A)
- CD164 (CD164 molecule)
- COPS7B (COP9 signalosome subunit 7B)
- CLIP1 (CAP-Gly domain containing linker protein 1)
- HNRNPH3 (heterogeneous nuclear ribonucleoprotein H3)
- LSR (lipolysis stimulated lipoprotein receptor)
- ASB4 (ankyrin repeat and SOCS box containing 4)
- HESX1 (HESX homeobox 1)
- ATF1 (activating transcription factor 1)
- CPNE6 (copine 6)
- MTCL1 (microtubule crosslinking factor 1)
- CD47 (CD47 molecule)
- ALDH9A1 (aldehyde dehydrogenase 9 family member A1)
- CAD (carbamoyl-phosphate synthetase 2, aspartate transcarbamylase, and dihydroorotase)
- SPAG7 (sperm associated antigen 7)

Set: CPC010 PC3 24H-stock1n-27488-10.0
